# Senescence genes in BJ, Bleomycin 40 µg/mL

Organism: Homo sapiens
Source: BioGRID ORCS
Library: CRISPRn Senescence Targeted Library (Wang, 2019) (CRISPRn, knockout, Cas9)
Format: Pool, phenotype screen
Genes scored: 1416
Analysis: MA-plot
Study: Liu X (2019), PMID 31219803

The author states that 30 genes found to be significantly enriched (p<0.05) in two replicates represent candidate senescence genes

Hits (30):
- TP53 (tumor protein p53): Log10 12.2
- CDKN1A (cyclin dependent kinase inhibitor 1A): Log10 4.16
- ARID3A (AT-rich interaction domain 3A): Log10 2.56
- AHNAK2 (AHNAK nucleoprotein 2): Log10 2.54
- MDK (midkine): Log10 2.35
- MORF4L1 (mortality factor 4 like 1): Log10 2.31
- IKBKB (inhibitor of nuclear factor kappa B kinase subunit beta): Log10 2.14
- AKT1 (AKT serine/threonine kinase 1): Log10 2.13
- ARHGAP24 (Rho GTPase activating protein 24): Log10 2.12
- FDPS (farnesyl diphosphate synthase): Log10 2.12
- ITSN2 (intersectin 2): Log10 2.08
- SMAD7 (SMAD family member 7): Log10 2.05
- SESN2 (sestrin 2): Log10 2.04
- OXTR (oxytocin receptor): Log10 2.01
- CHEK2 (checkpoint kinase 2): Log10 2
- ATM (ATM serine/threonine kinase): Log10 1.97
- POT1 (protection of telomeres 1): Log10 1.95
- MIF (macrophage migration inhibitory factor): Log10 1.9
- ZBTB7A (zinc finger and BTB domain containing 7A): Log10 1.86
- GPSM1 (G protein signaling modulator 1): Log10 1.82
- TNFRSF21 (TNF receptor superfamily member 21): Log10 1.81
- CRISPLD2 (cysteine rich secretory protein LCCL domain containing 2): Log10 1.81
- HAS1 (hyaluronan synthase 1): Log10 1.8
- IRF7 (interferon regulatory factor 7): Log10 1.8
- OGG1 (8-oxoguanine DNA glycosylase): Log10 1.78
- MTOR (mechanistic target of rapamycin kinase): Log10 1.78
- NDUFB1 (NADH:ubiquinone oxidoreductase subunit B1): Log10 1.77
- FOSL1 (FOS like 1, AP-1 transcription factor subunit): Log10 1.73
- GCLC (glutamate-cysteine ligase catalytic subunit): Log10 1.72
- CASP9 (caspase 9): Log10 1.72

Cells: BJ (Fibroblast Cell Line)
Setup: Drug Exposure, 27 Days, Bleomycin 40 µg/mL
Phenotype: senescence
